A549 SL-327 10NM 24H
Homo sapiens, Enrichr library Sciplex Drug Perturbation Signatures 2025

Set type: genes differentially expressed after treatment with a drug or compound
Resource: https://jaspar.elixir.no/

Up-regulated or higher (499):
AAGAB, AAK1, ABCC1, ABCC2, ABHD12, ABHD17B, ABTB3, ACER3, ACO2, ACOT9, ACTN4, ADAM10, ADAM17, ADCY9, AIFM2, AK1, AKAP1, AKAP13, AKR1B1, AKR1B10, AKR1C1, AKR1C2, AKR1E2, AKT3, ALDH1A1,
ALDH3A1, ALDH7A1, ALG12, ALG3, AMBRA1, ANKLE2, ANKRD11, ANKRD17, ANP32B, ANXA1, AP2S1, APLP2, AREG, ARHGAP1, ARHGAP11B, ARHGAP18, ARHGAP35, ARHGAP5, ARID1B, ARL2, ARL4C, ASCC1, ASPH, ATP1B1, ATRX,
AUP1, B4GALT4, BASP1, BAZ1B, BAZ2B, BCKDHB, BCL2L1, BICD1, BMAL1, BOP1, BORCS5, BRCA1, BRWD1, BSG, CALM1, CALR, CALU, CAMKMT, CAPZB, CASK, CASP8AP2, CAVIN1, CBFB, CCDC6, CCNY,
CCSER2, CD44, CD63, CDC123, CDK5RAP2, CDR2, CEMIP2, CENPE, CENPF, CENPP, CEP128, CERS6, CHCHD2, CHMP1A, CHMP4B, CIRSR, CKAP2L, CLASP2, CLIP1, CLIP2, CLPTM1, CLPX, CLTC, CLU, CMPK1,
CNOT10, CNTLN, COA1, COA4, COX6A1, COX7A2, COX7C, COX8A, CPEB2, CPLX2, CPNE4, CSE1L, CSGALNACT2, CSPP1, CST3, CTDSPL2, CTPS2, CTSD, CTTN, CUEDC1, CUL3, CUL4B, CYP20A1, CYP24A1, CYP2S1,
DAG1, DBF4B, DCAF1, DCTN3, DELE1, DHX15, DNAJC1, DNAJC8, DNM1, DNPEP, DOCK7, DPP10, DST, DSTN, DUSP3, ECHS1, ECT2, EEF2, EFL1, EFNA5, EGFR, EIF2S2, EIF3H, EIF4G3, EMC3,
EMP2, ENO1, EPHX1, EPS8, ERC2, ERCC4, ETF1, EXOC4, EXT1, FADS2, FAM193A, FARS2, FAT1, FKBP9, FLII, FLNB, FNBP1L, FOXN2, FTL, GAPDH, GCLM, GCNT2, GCNT3, GLI2, GLRX3,
GMCL1, GNB1, GNE, GOLIM4, GOLM1, GOSR1, GPBP1L1, GPR39, GPRC5A, GPS1, GPX2, GTF2F2, H1-10, H1-3, H2AZ2, H2BC5, H3-3B, HCFC1, HDAC1, HEATR5A, HERC2, HFE, HIBADH, HIF1A, HLCS,
HMGCS1, HMMR, HNRNPD, HSP90AA1, HSP90AB1, HSPH1, ICE2, IER2, IFT56, IGF1R, INO80D, INPP5B, INSR, INTS3, IP6K2, IQCB1, IQGAP2, ITFG2, ITGB5, IWS1, JAK1, JMJD1C, JOSD1, JUP, KANK1,
KATNBL1, KDELR1, KDM4C, KDM5C, KHDC1, KIF20B, KIF21A, KIF2A, KIF5B, KIFC3, KLF6, KMT2C, KMT2E, KNL1, KPNA2, KPNB1, KRT18, KRT7, KRT8, KTN1, L3HYPDH, LAMA5, LARGE1, LBR, LCOR,
LDHA, LETMD1, LIN54, LMNA, LMNB1, LNPEP, LONP1, LONRF2, LPIN1, LPP, LRRK1, LRRK2, LSG1, LTBR, LURAP1L, MAP7, MARCHF6, MBOAT7, MCM5, MESD, METTL15, MFF, MGST3, MLLT3, MLXIP,
MMS19, MRPS5, MRTFA, MTCH2, MTDH, MTIF2, MUSK, MYADM, MYEOV, MYO1E, MYO9A, MYO9B, MYOF, MZT2B, NAA35, NAP1L1, NAPEPLD, NCKAP1, NFE2L2, NOD1, NRCAM, NSD2, NUDT9, NUP210, OAZ1,
OSBPL3, OTUB1, P4HB, PACS1, PAICS, PANK3, PARN, PAWR, PCDHB16, PCNA, PCNX1, PDPK1, PDSS2, PDXK, PFDN5, PGRMC1, PGRMC2, PHF12, PHF3, PHGDH, PHLPP2, PIGO, PIK3CB, PIR, PKM,
PLK1, PLPP1, PMEPA1, PMS2, POLDIP2, POLR1A, PON2, POTEF, PPCDC, PPIB, PPM1L, PPP1R21, PPP3CA, PRELID1, PRKAR2A, PSMD1, PSME3IP1, PSME4, PSPC1, PTCD3, PTGR1, PTMS, PTP4A2, PTPN11, PTPN6,
RAB40C, RAD51B, RAP1B, RBBP5, RBBP6, RBL1, RBM15, RBM47, RCCD1, RCOR1, RFC2, RHOA, RNF157, RNF213, RNF43, RNFT2, RNPS1, ROCK1, RPAP3, RPL11, RPL14, RPL27A, RPL30, RPL32, RPL4,
RPL8, RPLP1, RPLP2, RPN2, RPS21, RPS24, RUBCN, S100A11, S100A4, S100A6, SAE1, SAFB, SCAF11, SCD, SDF2, SEC23B, SENP7, SEPTIN11, SEPTIN9, SET, SETD2, SGPP1, SH3BP5, SH3RF2, SHKBP1,
SHROOM3, SIK2, SIK3, SIL1, SKAP2, SLC2A1, SLC35B4, SLC35F3, SLC44A1, SLC7A11, SLC7A5, SLIT3, SMCHD1, SMG6, SMIM44, SMYD3, SNRPA, SNX13, SON, SORT1, SPATS2, SPICE1, SPPL3, SPTAN1, SSR2,
STAG2, STAT3, STOM, STXBP5, SURF4, SYNE2, SYNGR2, SYNM, SYT1, TACC1, TACC3, TANGO6, TAOK3, TBC1D14, TBC1D4, TBC1D5, TBC1D9, TBK1, TCERG1, TEAD1, TFF1, TGOLN2, TLE5, TMED3, TMEM165,
TMEM51, TNRC6A, TNS3, TRAM1, TRAPPC9, TRIM2, TRPC1, TSC1, TSLIG1, TSR1, TTC1, TULP3, TXN2, TYW1B, UBE2L3, UBE2O, UBE2T, UBN1, UBP1, UBQLN1, UBR4, UEVLD, UGDH, USP7, VAPB,
VCF1, VCP, VDAC2, VEZF1, VGLL3, VPS29, VPS37A, WASL, WDR59, WDR83OS, WNK1, WWC3, WWTR1, XBP1, XPO5, YEATS2, YWHAB, YWHAQ, ZBTB7A, ZMYM1, ZNF106, ZSCAN2, ZSWIM6, ZYX

Down-regulated or lower (500):
ABCC3, ABI1, ABL1, ABLIM1, ABR, ACBD3, ACOX1, ACTG1, ACTN1, ADD3, AFAP1, AFF1, AGR2, AHCYL2, AKAP12, ALCAM, ALDH3B1, ANAPC16, ANK3, ANKRD30A, ANTXR1, ANXA11, ANXA4, AP1G1, AP3B1,
APBB2, APP, APPBP2, APTX, ARFGEF1, ARHGAP12, ARHGAP26, ARHGEF28, ARIH1, ARL15, ASH1L, ATE1, ATP2A2, ATP6V0A1, ATP6V1D, ATXN1, ATXN3, B4GALT1, BABAM2, BAIAP2L1, BCAR3, BCAS3, BICC1, BICDL1, BIRC6,
BLVRB, BMPR1B, BPTF, BRD10, BZW2, C1RL, C5, CADM1, CAMK2D, CAPZA1, CASC3, CBX5, CCDC92, CCNI, CCT4, CD55, CD99L2, CDC42BPB, CDC42EP4, CDC42SE2, CDK6, CDKAL1, CEACAM6, CHD1L, CHN1,
CLIP4, CLNS1A, CNKSR2, CNNM2, CNTN1, CNTNAP3B, COG4, COG7, COL4A3, COPA, CPLANE1, CPNE8, CREM, CRLF3, CRTC3, CSNK1A1, CSNK2A2, CTBP2, CUX1, CYB5B, CYRIB, D2HGDH, DARS1, DCAF12, DCAKD,
DCBLD2, DDB2, DDX52, DENND4A, DENND5A, DENND5B, DGKG, DGKH, DHX33, DHX9, DIP2B, DIS3L2, DNAJC10, DNAJC11, DNAJC7, DNM2, DTNB, DUSP4, EGLN1, EHBP1, EHD2, EIF5, ELF2, ELOVL6, EML4,
EP300, EPAS1, EPB41L1, ERC1, ERN1, ETFA, ETHE1, ETV6, EYA3, EZR, FAF1, FAM107B, FAM177A1, FAU, FBXL2, FBXW8, FCHSD2, FEZ2, FGB, FGD6, FGFR1, FGG, FGL1, FHIT, FILIP1,
FKBP11, FLNA, FN1, FNBP4, FOXK2, FRMD3, FRYL, FYCO1, GABRB3, GAREM1, GGNBP2, GLIS3, GNS, GOLPH3, GPATCH8, GPC6, GPCPD1, GRIN2D, GTF2IRD1, GULP1, HACD1, HECTD4, HERC4, HIBCH, HIP1,
HKDC1, HLTF, HNRNPR, HP1BP3, HSP90B1, HUWE1, IARS1, IBTK, IDE, IFT81, IGBP1, IGF2BP3, IGSF1, IGSF3, IKBKB, IMMP2L, INPP4B, ITGB1, ITGB4, KANSL1, KCNT2, KIF11, KIF13B, KIF16B, KIF3B,
KLF3, KLHDC10, KMT2A, KMT5B, KPNA6, KYNU, LAMB1, LAMC1, LARP4B, LASP1, LCLAT1, LGR4, LMTK2, LONP2, LPGAT1, LRBA, LRCH3, LRIF1, LRMDA, LRRFIP1, LUC7L3, LUZP1, MACF1, MACROD2, MAGI3,
MAP1B, MAP3K14, MAP4, MAP4K3, MAPK6, MDH1, MED13L, MEF2D, MEIS2, METAP2, METTL8, MICAL2, MINK1, MKI67, MLPH, MON2, MORF4L2, MPRIP, MPZL1, MRE11, MRPL13, MSH2, MTUS1, MUC5AC, MUC5B,
MVP, MYH10, MYO10, MYO1B, MYO1D, N4BP2L2, NCOA2, NCOA3, NDUFS1, NEDD8, NEO1, NF1, NFAT5, NFIA, NINL, NIPBL, NKTR, NOP58, NOSTRIN, NR2C1, NRAS, NRDC, NRG1, NRP1, NSD3,
NTN4, NTRK3, NUCKS1, NUP42, NUP88, OLA1, P4HA1, PAN3, PAPPA, PATJ, PCDH9, PCED1B, PDCD6IP, PDE10A, PDE3A, PDE4D, PDE7B, PDE8A, PDIA4, PDLIM5, PDZD8, PER2, PHACTR2, PHLPP1, PHTF2,
PICALM, PIKFYVE, PITPNA, PKP4, PLAUR, PLCH1, PLEKHA5, PLOD2, PM20D1, PNPT1, POFUT3, PPA2, PPARG, PPIG, PPP1R9A, PPP2R3C, PPP4R3B, PPP6R3, PRKCA, PRKCSH, PRKDC, PRKRIP1, PROS1, PRPF3, PRPF8,
PRR14L, PSD3, PSEN1, PSMA4, PTPN12, PTPRJ, PTPRK, PTPRM, PUM2, PUS7, QTRT2, R3HDM1, R3HDM2, RAB10, RAB1A, RAB28, RALGAPA1, RALGPS1, RAPGEF1, RAPH1, RASAL2, RBFOX3, RBM39, RC3H1, RC3H2,
RDH10, REEP3, REEP5, RHOBTB1, RHPN2, RNASE1, RNF217, RPL23, RPL23A, RPL28, RPL7A, RPS11, RPS16, RPS2, RPS6KA3, RPS6KC1, RPS9, RPTOR, RSF1, RSRC1, RTN4RL2, RUFY1, RUSC2, SAMD4B, SBF2,
SCMH1, SEC11A, SEC22A, SENP6, SERPINA2, SETD3, SF3B1, SFPQ, SH3D19, SH3PXD2A, SH3RF1, SKIL, SLC12A2, SLC20A2, SLC22A3, SLC23A1, SLC25A37, SLC25A5, SLC2A3, SLC30A6, SLC38A1, SLC6A4, SLC9A8, SLMAP, SLTM,
SMAD3, SMARCC2, SMIM14, SMOX, SMYD2, SNAP25, SNX24, SPATA17, SPATA6L, SPG11, SPPL2A, SPSB1, SPTBN1, SPTLC2, SQSTM1, SRGAP1, SRRM2, SRSF4, ST6GAL2, ST8SIA4, STRN, SUCLG2, SUMF1, SUPT16H, SVIL,
TADA2A, TAF15, TALDO1, TANC2, TAOK1, TASOR, TBC1D2B, TBL1X, TBX18, TCF12, TCF20, TENT4B, TFPI, THRAP3, THSD4, THSD7A, TJP1, TM4SF1, TMBIM6, TMEM117, TMOD3, TNFRSF10B, TOM1L1, TP63, TPT1,
TRAPPC10, TRIP11, TRPC4AP, TRPM7, TTC17, TTC28, TTC3, UBAC2, UBAP2, UBE2E2, UBE2G1, UBE2Q2, UBE2R2, UBE3D, UBL4A, ULK4, USO1, USP24, USP34, USP36, USP53, USP9X, VMP1, VPS13D, VPS51,
VRK2, WDFY3, WDR44, WRN, WSB1, WTAP, WWC1, XPNPEP3, YWHAE, ZBTB20, ZC3H13, ZCCHC10, ZFAND3, ZFAND6, ZFX, ZMAT4, ZMYM2, ZMYM4, ZNF148, ZNF280D, ZNF407, ZNF507, ZNF638, ZNF644, ZNRF3
